Hexylresorcinol_NCI-H1573
Homo sapiens, Harmonizome dataset Tahoe Therapeutics Tahoe 100M Perturbation Atlas

Hexylresorcinol perturbation in NCI-H1573 cell line (Tahoe Therapeutics)

Set type: drug perturbation
Association: gene-drug perturbation associations by differential expression of gene following drug perturbation
Measurement: gene expression by RNA-seq

Increased expression (100):
ERO1A TXNRD1 CYP24A1 GPRC5A CES1 FTH1 NAMPT PHLDA1 STAT1 PTGS2 STC1 ZMYND8 GCLC MKI67 OSMR PGK1 LANCL2 LRP1B MT2A ACSL3 SEMA4B PARP14 LAMA4 ADAR CDCP1
TRIM56 B2M CPE SOD2 ZNF292 YWHAZ NGLY1 SMAD3 AKR1C1 CEACAM6 DDX17 MYL12A GPAT3 TMEM45B EIF2AK2 NR3C1 LAMC2 LOC112694756 NPC1 CAB39 SLC38A1 RNF19A NDRG1 IFI6 HLA-B
RNF149 ESCO1 ELF3 ZBTB20 TNRC6A BIRC3 WDR26 ARRDC3 ELL2 TBC1D22A KCNK1 ANKRD10 PLOD2 EFNA5 AGO2 ATP1B1 SYAP1 TNIP1 KIAA1217 BRWD3 ARPC2 FRY LAMB3 YBX3 KMT2A
RABGEF1 UBE4A PIR RAD21 RTN4 RNF169 N4BP1 EYA2 AHNAK TET2 MX1 ARL6IP1 FAAH2 ID1 NFE2L2 PLAUR LPCAT2 LDHA GCLM ELF2 NEK7 ZBTB44 IFIH1 MLKL TPT1

Decreased expression (100):
- EGFR (epidermal growth factor receptor)
- THSD4 (thrombospondin type 1 domain containing 4)
- INTS6 (integrator complex subunit 6)
- ASPH (aspartate beta-hydroxylase)
- PTPRM (protein tyrosine phosphatase receptor type M)
- HSP90B1 (heat shock protein 90 beta family member 1)
- PDLIM5 (PDZ and LIM domain 5)
- HERC4 (HECT and RLD domain containing E3 ubiquitin protein ligase 4)
- KCNMA1 (potassium calcium-activated channel subfamily M alpha 1)
- ARIH1 (ariadne RBR E3 ubiquitin protein ligase 1)
- SCEL (sciellin)
- MYOF (myoferlin)
- HOMER1 (homer scaffold protein 1)
- NABP1 (nucleic acid binding protein 1)
- ZSWIM6 (zinc finger SWIM-type containing 6)
- CD55 (CD55 molecule (Cromer blood group))
- FNDC3B (fibronectin type III domain containing 3B)
- LMO7 (LIM domain 7)
- MACF1 (microtubule actin crosslinking factor 1)
- SPAG9 (sperm associated antigen 9)
- SLTM (SAFB like transcription modulator)
- DSCAM (DS cell adhesion molecule)
- PHLDB2 (pleckstrin homology like domain family B member 2)
- HIVEP2 (HIVEP zinc finger 2)
- SAMD4A (sterile alpha motif domain containing 4A)
- AKAP13 (A-kinase anchoring protein 13)
- MORF4L2 (mortality factor 4 like 2)
- AGAP1 (ArfGAP with GTPase domain, ankyrin repeat and PH domain 1)
- SHANK2 (SH3 and multiple ankyrin repeat domains 2)
- ITGB1 (integrin subunit beta 1)
- RIMS2 (regulating synaptic membrane exocytosis 2)
- MYO1E (myosin IE)
- KMT2E (lysine methyltransferase 2E (inactive))
- PTMA (prothymosin alpha)
- ANKRD37 (ankyrin repeat domain 37)
- ABL2 (ABL proto-oncogene 2, non-receptor tyrosine kinase)
- DYRK1A (dual specificity tyrosine phosphorylation regulated kinase 1A)
- SEC61G (SEC61 translocon subunit gamma)
- RAB7A (RAB7A, member RAS oncogene family)
- VCL (vinculin)
- GBE1 (1,4-alpha-glucan branching enzyme 1)
- GSK3B (glycogen synthase kinase 3 beta)
- HSP90AA1 (heat shock protein 90 alpha family class A member 1)
- NPAS2 (neuronal PAS domain protein 2)
- MCU (mitochondrial calcium uniporter)
- CATSPERB (catsper channel auxiliary subunit beta)
- PTK2 (protein tyrosine kinase 2)
- SEMA3C (semaphorin 3C)
- USP53 (ubiquitin specific peptidase 53)
- AP1S3 (adaptor related protein complex 1 subunit sigma 3)
- HSPA5 (heat shock protein family A (Hsp70) member 5)
- CTBP2 (C-terminal binding protein 2)
- DIP2B (DIP2 acetate--CoA ligase B (putative))
- CUX1 (cut like homeobox 1)
- SPDYA (speedy/RINGO cell cycle regulator family member A)
- GRB10 (growth factor receptor bound protein 10)
- RCOR1 (REST corepressor 1)
- HNRNPA2B1 (heterogeneous nuclear ribonucleoprotein A2/B1)
- SMOC1 (SPARC related modular calcium binding 1)
- P4HB (prolyl 4-hydroxylase subunit beta)
- GPC6 (glypican 6)
- TEAD1 (TEA domain transcription factor 1)
- CAPZA2 (capping actin protein of muscle Z-line subunit alpha 2)
- PRKCA (protein kinase C alpha)
- EIF4G3 (eukaryotic translation initiation factor 4 gamma 3)
- RAPGEF2 (Rap guanine nucleotide exchange factor 2)
- MTHFD2L (methylenetetrahydrofolate dehydrogenase (NADP+ dependent) 2 like)
- AEBP2 (AE binding protein 2)
- FBXO11 (F-box protein 11)
- MAP7 (microtubule associated protein 7)
- OXSR1 (oxidative stress responsive kinase 1)
- APLP2 (amyloid beta precursor like protein 2)
- MAP3K13 (mitogen-activated protein kinase kinase kinase 13)
- PSD3 (pleckstrin and Sec7 domain containing 3)
- ADAM32 (ADAM metallopeptidase domain 32)
- HYOU1 (hypoxia up-regulated 1)
- FLNB (filamin B)
- ANXA2 (annexin A2)
- MAGT1 (magnesium transporter 1)
- GLS2 (glutaminase 2)
- NHS (NHS actin remodeling regulator)
- EXT1 (exostosin glycosyltransferase 1)
- PPP6R3 (protein phosphatase 6 regulatory subunit 3)
- RASAL2 (RAS protein activator like 2)
- PDE8A (phosphodiesterase 8A)
- HNRNPC (heterogeneous nuclear ribonucleoprotein C)
- PM20D1 (peptidase M20 domain containing 1)
- PTPRJ (protein tyrosine phosphatase receptor type J)
- TMSB10 (thymosin beta 10)
- WASF2 (WASP family member 2)
- PLS3 (plastin 3)
- KRT86 (keratin 86)
- HELZ (helicase with zinc finger)
- LRP12 (LDL receptor related protein 12)
- CD163L1 (CD163 molecule like 1)
- MAML3 (mastermind like transcriptional coactivator 3)
- SLC9A1 (solute carrier family 9 member A1)
- TUFT1 (tuftelin 1)
- IMMP2L (inner mitochondrial membrane peptidase subunit 2)
- CNOT1 (CCR4-NOT transcription complex subunit 1)
